# Cell-essential genes in JHOC-5

Organism: Homo sapiens
Source: BioGRID ORCS
Library: Avana (CRISPRn, knockout, Cas9)
Format: Pool, negative selection
Genes scored: 17670
Analysis: CERES
Hit criterion: Score.2 (FDR) < 0.05
Study: Meyers RM (2017), PMID 29083409

To identify gene hits at an FDR < 0.05, ORCS estimated FDRs for the CERES Avana dataset using customized gold-standard positive and negative sets of genes. The custom positive set included genes essential in at least 90% of cell lines in both the CERES Avana dataset (PMID:29083409) and the 10 lines included in Bertomeu et al. (PMID:29038160). The custom negative set included genes essential in zero cell lines from one of the two datasets and in <=10% of the other dataset.

Hits (2025):
PSMB3 SS18L2 PSMD14 POLR2L RAN TBC1D3C KIF11 WEE1 BUB3 CCT3 AIRIM CDC123 SNRPD1 UTP15 WDR82 PSMA1 EEF2 DBR1 RRM2 RPS20 RPL12 RPL37 SNRNP200 UTP4 COPB1
SNRPF SARS1 MAK16 SMU1 RPL23 CDC45 SBDS LSM2 RPL9 GINS2 RRM1 PSMA6 EIF2S1 CHAF1B WDR18 RUVBL1 DYNLRB1 PSMA3 NCAPG KPNB1 TRMT112 SNRPB SOD1 CDK1 ESPL1
ANKLE2 RPL4 PCNA PSMD7 TUBB DDX49 YRDC PAFAH1B1 RFC3 RPS11 SCAP NIP7 DONSON FARSB CCT4 CPSF4 FBL TXNL4A XPO1 SRBD1 YARS1 RACK1 POLR3A MASTL ATP6V0C
DPAGT1 RPS9 CDK7 DTYMK LONP1 TIMM10 WDR43 SF3A1 DNAJC17 VCP MMS22L DUT POLD3 NCBP2 BUB1B PSMG4 PHF5A RPP21 SNRPD2 FAU BUD31 POLR1C SF1 EIF3A RPLP2
AARS1 PPWD1 SRSF2 SUPT6H CDC23 PSMB6 RPS6 PRELID1 DDX56 POLR2E RPS29 OSGEP CDC27 DDB1 COPS6 NEDD1 COPG1 PRPF8 POP5 ETF1 POLR2A GINS1 ALG2 UBL5 LRR1
PCBP2 AFG2B RFC2 PSMD4 SMC2 RPL10A GPN1 SPC24 RPS13 PRPF31 POLR2J HNRNPK SNAPC3 SNRPA1 POLR3H RPL18 PUF60 SNAPC5 DDX41 TARS1 SNAPC1 COPA ATP6V1F LUC7L3 CLNS1A
XAB2 CHERP GSPT1 CDC16 TXN RPL14 CSNK2B URB1 PSMB5 TOP2A KARS1 PELP1 NOC3L POLR3K CLTC NOP58 CDC5L COPB2 RPL11 INTS3 NELFB PRPF19 DHX37 ORC6 EXOSC8
VPS25 RNGTT MAD2L2 TRIAP1 EIF4A1 DNAJC9 POLR3B PSMA2 BUD23 ANAPC11 TRNT1 INTS9 INTS11 PSMD13 NACA POLE2 POLR2B YARS2 POLR2I CDC20 POLE MIS18A RUVBL2 NCAPG2 SRP14
TSR1 MTBP CDCA8 CTCF TCP1 SF3B5 NUDT21 SDE2 CUL1 LTO1 PDRG1 ZPR1 ELOB RPL24 MED30 ATP2A2 CKAP5 PSMD6 ARL2 SRSF3 PSMB4 SAE1 RPN1 TAF1C NDC80
COPS5 GEMIN5 DYNC1H1 BIRC5 RAD9A NCAPD3 LSM7 TRAPPC1 ACTL6A PDCD2 WDR74 ELP6 GUK1 SRSF7 PLK1 LYRM4 CHEK1 XRCC6 MCM2 MCM5 TUBGCP2 NEDD8 RBM22 TONSL CIAO3
CCNA2 POLR1A GTF2A2 HAUS1 CFLAR PSMC3 SF3B4 U2AF2 PSMA4 TIMELESS PDCD11 RPS3 RSL24D1 EIF1AD SNRNP25 RPLP0 ALDOA RPS16 CENPW MCM7 DHX8 ALG11 ANAPC2 CIAO1 EIF3CL
RRP12 CNOT3 LSM8 RPL27A NOL10 ZMAT2 ACTR1A DDX55 RBM25 RAD21 RPA1 ACTR2 PSMA5 H2BC11 BRF2 RPP40 MTREX SF3A2 CFAP298 SF3B3 RPL27 DCTN5 TBC1D3H PPP2R1A HEATR1
FOXD4 BMS1 MRTO4 WDR75 ATP6V1B2 RPL19 RABGGTA RPAIN PRMT1 PAK1IP1 RPS25 PPP1R8 MED11 SSU72 SON PWP2 RPS19 PMPCA SLC39A7 DPH3 CDK9 NUP43 PMPCB EIF3E PRC1
ELP5 DTL PFDN2 NFS1 CENPN SCD PRPF38A RPL32 SF3B1 CWC22 SMC3 ZNHIT2 RPL8 ELL TINF2 DHX33 DHPS WDR12 MED8 SEC61A1 GTF3A RPL3 TNPO3 TAF6 PSMA7
DDX54 MDN1 NARS1 RPS17 UTP20 DCLRE1B HNRNPH1 EIF3B THOC7 RPL7 SBNO1 SPOUT1 AURKB CACTIN ANAPC4 SNAPC2 TBCB IMP3 PPA1 TUT1 USP5 INTS5 METTL16 CHMP5 RPS15A
MVK NUP93 RABGGTB CDC7 RPS8 HNRNPM MARS1 SAP30BP RBM8A NAA15 FEN1 RNMT RPL18A KIF18A RCC1 RPS28 RPL7A TICRR RFT1 DHX15 CTU2 CENPK RPL5 MYC NMD3
PPP4C EMC3 MMS19 SNW1 NCBP1 ARIH1 NOL9 ATP6V1G1 WDR77 TTC27 NOP10 DAD1 QARS1 TMA16 RNPC3 KIF23 HSPA9 SLU7 UBE2M SYS1 HYOU1 CRCP SNRPE BRIX1 PSMC5
HARS1 CENATAC WBP11 MIS18BP1 GRB2 SFPQ NUF2 CAPZB RBM14 GTPBP4 RPA2 LETM1 EXOSC6 GPN2 NHLRC2 FNTB ELP1 HSPA5 NOL6 ECT2 UBTF FCF1 EXOSC4 NOP16 CARS1
DYNC1I2 RPL36 RPE DDX10 CIAO2B INTS1 PAXBP1 NUS1 EIF5 BCL2L1 PCBP1 TANGO6 UBE2N RRS1 SNRPG EIF3H CHMP6 H3C15 PKM YJU2 CHAF1A AQR ATP6V1A PPP1R12A SEC13
MARS2 SNRNP70 DDX42 SRP54 WDR5 AK6 COPE RPAP1 PLK4 SEH1L ATP1A1 RBM39 CUL2 ILF3 RBM17 COPS3 U2AF1 SSRP1 PMF1 ERH EIF4A3 GARS1 GGPS1 NOP56 SNU13
PRPF6 NCAPH2 POLR1H CCT2 TAF7 RBM28 TOMM22 CHMP2A HNF1B PRMT5 ZBTB11 POLR2C RPP30 TRAPPC3 POP7 IARS1 CINP AFG2A CSTF1 SUPT5H UTP3 ISCU POLR1E ELP3 SAP18
METTL14 RPS27A HSPD1 UFD1 POLR2D RPL26 SUGP1 EXOSC10 DDX24 RPL31 PAM16 DHDDS SART3 GMPS ATP6V0B OIP5 CEP43 GINS3 RPS24 PSMD3 POLD1 CPSF1 SENP6 KRR1 PRPF38B
PPP1R2 EXOSC2 USP36 LSM3 XRN2 MED4 CHD4 HINFP TERF2 NSF PSMG1 NDOR1 SPC25 BORA COG3 CPSF2 ISY1 EIF3M TBCA KTI12 SMG6 RPA3 UPF2 SMN2 CPSF3
CNOT1 RAD51 ACTR6 SNRNP27 TAF8 RPL23A MRPL21 PTPN23 RPS3A DIS3 RAE1 NRDE2 SNRPC TRRAP TUBG1 UBA2 HSPE1 RPP14 GRPEL1 CDAN1 NIFK HAUS5 SNRNP35 INTS6 EFTUD2
PFDN6 RNPS1 SMG1 NAT10 WDR55 SRSF11 USPL1 SEM1 RMP64 ARCN1 COPS4 RPL37A IARS2 HSPA14 TOMM40 RBBP5 TAMM41 GTF2B RACGAP1 RBBP8 PSMD2 CRNKL1 TMED7 MCM4 CDIPT
PSMB7 WARS1 NRF1 HNRNPC RNF4 PRIM1 CDC37 SMC4 PPP1R11 RPL15 ANAPC15 ABCE1 PRPF40A GTF2E1 NVL CCND1 DDX47 BYSL BOP1 AFG3L2 RTCB SF3B2 RPL17 SGO1 KRABD5
NUCLEOLIN PABPN1 URI1 PSMG2 VARS1 EEF1A1 EIF3G GEMIN6 MED6 RSL1D1 GPN3 ZNF830 KRI1 SYF2 NUP85 UBA3 TELO2 RPS23 SRP72 EP400 ECD GRWD1 ARMC7 GET3 TBCC
THOC3 IPO7 PSMD1 HDAC3 PIK3C3 EIF4G2 TUBGCP5 CSE1L NOP14 HNRNPU VHL ERCC2 UBR5 RPL13 MED22 IMP4 PGD MNAT1 ALG1 NOL8 MFAP1 RPL35 RPS14 ROMO1 FAF2
SETD1A PSMC6 INCENP CDT1 SHQ1 ANKRD20A2P TRAPPC4 TRAPPC8 NAA50 TPT1 CDC42 FBXO5 EXOSC7 ACTR8 NOC4L CSTF3 DCTN3 PFDN1 DCTN6 EPRS1 VPS41 CLP1 PSMC2 PI4KA URM1
RPL38 TAF5 PDAP1 USP7 WDHD1 CCNH GMPPB RPN2 RBM48 UPF1 LSM6 NAE1 YKT6 TBCD HIRA DDX21 MBTPS1 VPS33A MOCS3 IK PCF11 ILF2 CNIH4 PPP6C KANSL3
MED17 RIOK2 POLR2H DMAP1 CDC6 SNAPC4 PKMYT1 MRPL57 UBE2I POLR2G NUP133 SNRNP40 DCTN2 SCFD1 RBM19 OSTC SART1 FERMT2 POLR3F PGS1 SMARCB1 TACC3 GAPDH MRPL33 PRELID3B
RAD17 CDC73 PTPMT1 DOHH DOLK SACM1L PEX6 UBE2D3 NOP2 IPO11 TPX2 SYMPK MAD2L1 SOD2 TPI1 ALG14 FDXR LSG1 RIOK1 PSMD11 METTL3 POLR1F PPP1R10 PFN1 EIF3I
SEC61G ZFP36L1 WDR3 ATR CFAP20 TRAIP LSM4 RFC5 EIF2B3 XRCC3 CIAPIN1 ATF4 POT1 TRAPPC11 PTK2 EIF2B1 RPL6 U2SURP ARPC4 ZNF676 MTOR BRD4 THAP1 GINS4 PTPA
ESS2 NAPA JAZF1 GNB1L MCM3AP EMC1 GTF2H4 RBBP4 EWSR1 PLA2G10 COPS8 NUP160 TRAPPC5 VIRMA CHCHD4 TOP3A RBBP6 CMTR1 MYBBP1A ZNHIT3 METTL1 ACSL3 AGAP6 GPS1 EBNA1BP2
CCNK SF3A3 EXOSC3 ESF1 INTS4 NOTCH2NLA ZNF492 KAT8 PPAN TUBGCP4 EFL1 PLRG1 VPS18 GET1 H2BC13 STX5 COPZ1 HAUS6 DNM2 AURKA CCT8 HJURP RPS18 KIN THOC1
SMNDC1 ANKRD49 POLR2K CTDP1 H2BC6 SNRPD3 CEBPZ OTOP1 EIF6 ARGLU1 HYPK MPHOSPH10 TUBA1C GLRX3 PHB2 POLR1B TARDBP PSMG3 TMEM258 UFM1 GEMIN4 PNPT1 ZNF559 NXF1 RRP1
FARSA TEDC1 NUP88 ST20-MTHFS NSA2 PTBP1 EXOSC5 RPP25L PHB1 SEC63 MVD ARHGEF7 RAD51D BANF1 PPIL1 EIF5A RPLP1 NFYC PSMB2 TMED2 PPP1R7 NSMCE1 POLA2 DNAJC8 ZNG1B
CDCA5 TTI2 RRN3 SLC7A6OS CTNNBL1 HMGCS1 PCID2 NUTF2 CCT5 GCN1 HNRNPL DNAAF10 VMA12 RPS12 GTF3C6 SUPV3L1 TUBGCP3 USP8 SRFBP1 MRPL43 BCLAF1 EEF1G TARS2 ZMAT5 MIS12
NUDC DENR HAUS3 SFSWAP DDX23 PARD6B DNAJC11 C19orf53 AP2S1 MEPCE PELO CDK11A UBAP1 TIMM13 PRPF3 GTF2A1 UBC CENPA GGTLC2 RPL34 PABPC1 TOP1 TEN1 UQCRH RPF1
ZBTB35 GNL3 ZCRB1 NSMCE3 CCAR1 PAXIP1 EIF3F ACTR10 NOB1 H2AC20 TEX10 WDR4 GBF1 NLE1 SPCS3 NOP9 FAM86B1 POP1 MRPL39 RPTOR PYROXD1 MCM6 MRPS21 CHORDC1 PSMC1
STIL UTP23 COPS2 ANAPC5 MRPS23 MRGBP SKA3 POTEG FIP1L1 PRPF4 NUBP2 PWP1 PPP4R2 ZNF207 TERF1 CENPH ATP6V1E1 RPS15 CEP131 DDX51 NUP205 IPO9 NELFA XRCC2 NPLOC4
TTC1 CCNL1 COASY WDR48 DARS1 AHCTF1 SRRM1 KRTAP4-2 NDC1 AQP7 HSD17B12 GNL2 CDK2 KDSR CCNB1 PPIL4 DYNLL1 TEDC2 CDC40 ERBB2 USP17L5 INTS7 SGF29 OR4F4 RRP15
DDX6 BANP EMC4 SPATA31A6 SURF6 GFER GTF3C4 PPP2R3C VPS28 CMPK1 DDX27 CRKL FAM32A ARPC3 ELAC2 TOPBP1 TTK TBL3 BCAR1 CTR9 PES1 UBE2L3 POLD2 TLN1 POLR3C
POLR2F SIN3A HEMK2 FMC1-LUC7L2 GTSE1 ARMC5 TPR HAUS4 MRPL12 EIF2B4 TTI1 BRAT1 TKT PSME1 TBC1D3B HUS1 EIF1 PHF12 YEATS4 TSEN54 EIF3D EIF4B TRIT1 MRPL27 RPS2
PAX8 EARS2 NUP107 CEP192 C9orf78 ATP5MF TAF10 PPARGC1B TIMM44 PRRC2A ZNF511 SLC35B1 NHP2 MCM3 AP2M1 USP37 PGM3 H2BC14 CCDC86 XRCC5 TSPYL5 NAF1 MDM2 NUP214 IFITM2
LARS1 SRP19 ADAT2 SUPT16H ALG1L1P PREB BRCA2 HSCB GTF2H2C PNKP METAP1 NUBP1 UNC50 729574 NUP98 DICER1 TRMT5 TSG101 VMP1 SRP68 MAT2A RGPD6 BRF1 MTPAP NOM1
BARD1 MCMBP RAD51C TIMM9 SASS6 EIF2B5 SNUPN WDR73 MRE11 POLR3E MED7 HARS2 SRSF1 H2AX ZC3H18 PDCD6 RAB7A SRF PTPN11 PPIE PPP2CA SMG5 PGAM1 VPS13D LENG8
FARS2 PSMD12 GJA3 ATRIP PPP6R3 MRPL53 IPO13 METAP2 MRPL55 AAMP MED9 PAF1 TFIP11 MRPS6 MRPL4 RPAP2 ZNG1E CENPE MRPS16 NCAPD2 PPRC1 CCT6A VPS35 DHX16 MRPS11
EXOC3 TIPIN MED18 TTF2 GEMIN7 DR1 PAGR1 PHAX SKIC8 RUMY2 STN1 VRK1 DSN1 SNIP1 MRPL45 RPL28 VPS29 TCOF1 NCKAP1 MRPS24 NAA35 THOC5 H2BC4 KNTC1 NOLC1
FDPS ELP2 RAC1 SPDL1 ATL2 VMA22 GAK EEF1B2 PSMC4 CLASRP LCE1C RTTN ICE1 GTF2F2 THG1L SPCS2 HAMP GTF3C5 HAPSTR1 ELOA3BP CHTF8 UBA5 RPF2 SREBF2 HSF1
TAF1D ORC4 BDP1 EIF2B2 MRPL16 YEATS2 SDAD1 MSTO1 NAA20 IFITM3 AHCY UTP18 FAM25G LSM5 DDOST GOLGA6A ABCF1 WASHC5 REV3L MZT1 YY1 PSMB1 PMVK ACOX1 GOLGA8K
WDR46 RBM4 CRLS1 RRP7A NRBP1 NR2C2AP MRPL10 GFM1 RNF8 PPIH EIF4E PEX1 RNF20 ZNF284 CYP2A13 CHCHD1 GTF2H1 HAUS8 WASHC3 ARFRP1 DDX11 FLII EPN3 MRPS7 OR4F21
RANGAP1 SNF8 NAA25 RMI1 XPO5 RTF2 OR5K2 KLC2 NCOA4 INTS12 MAU2 TSC2 HMGCR ANAPC13 PEX26 INTS8 LCMT1 CCS POLQ MAGOH GALP DNM1L TNNT2 SKP2 GTF3C2
PXN KRT10 EEF2KMT KMT2D ORC5 CYCS LIMS1 DNAJA3 ANLN TAF1B MRPS34 BRCA1 CCDC174 INS RARS2 HGS RBAK-RBAKDN TPRKB SDHD TADA2B GTF3C1 DDX59 MLST8 PNN TUBB8
TUBA1B OR1D2 CYB5B POLRMT DDX1 COG2 ARF1 RPS7 E2F6 UBA52 LPA HSPE1-MOB4 VPS51 EP300 KRTAP5-7 RNF14 PEX10 TTC4 CCDC74B TMSB10 CR1L TICAM2 LTV1 ZNF468 NELFE
PTCD3 POU5F1B TP53RK MRPL34 UBR4 RPAP3 TSFM TAF2 MRPL35 LRRC37A3 GTF2E2 NPIPA1 SF3B6 SRRT YAE1 CYB5R4 CENPP CHMP1A MRPS18B TAPT1 EXOSC1 OR11H1 MRPS22 EXOC4 MRPL38
NUDT4 WDR25 RNF168 SMARCA2 NPM1 LSM11 H2BC15 SEC16A ACTG1 TUBE1 FRG2 ACIN1 UTP11 AGAP5 SLC25A3 NUP62 SARS2 NUP35 RPSA AMD1 POLG2 MED28 DDX46 SPDYE2 RTRAF
TFB2M ISG20L2 TRA2B RBMXL1 YTHDF2 ZWINT KNL1 NFYB MRPS14 RPL41 RNASEH2C GABPA ATP5F1D RARS1 SLC33A1 EMC7 PPIL2 MED19 YBX1 PCYT1A TIPRL LARS2 HMGN2 WDR70 UXS1
UGCG MRPL49 STRIP1 ZC3H8 IMPDH2 GLE1 ATP6V1D RCC1L DPH1 MRPL18 WDR7 NKAPD1 FNTA MED26 STAT5A TMCO6 TXNL4B CHMP7 SPDYE1 COG4 PPP1R15B SPTSSA TOE1 LAMTOR2 DHX36
WDR24 KIF18B MRPS18A DPH6 FXN UGP2 TIMCC RPP38 GFPT1 PDE4DIP NUP153 CPSF6 FAM133B TOMM20 SUPT20H ZNF816-ZNF321P NUP54 WDR1 CDK12 SRRM2 NDUFAB1 PRKCI RNASEH2A CSNK1A1 TMEM82
PRAMEF6 ELP4 RBM33 CNOT2 ANKRD36 KAT5 WAC NUP155 VEZT HLA-C SETDB2 CCDC59 ATP5F1E NCAPH CRIPTO RPL36AL SMARCE1 NDE1 NDUFAF8 DDX20 PLGLB2 HNRNPA2B1 PRORP RPS27 ORC1
ADSL EPOP NOL12 RFC4 SMC6 ICE2 CENPC VPS37A DCPS CWF19L2 TADA2A NOL11 SPRTN SLC25A26 PEF1 PRDM10 KANSL2 APC OR2T3 RHOQ CNTNAP1 CHMP4B LINC03124 STX18 ZNF574
NUCB1 CACNB3 BCAS2 NBEAL1 CWF19L1 SEC61B SSB USP39 AKIRIN2 NPIPB5 MRPS35 CUL3 OR1E2 CHTOP MRPL32 STARD7 RCL1 AARS2 ATP6V1C1 DERL2 CBX1 NOC2L MIMS1 TIMM23 DDX39B
QRSL1 NPIPA5 ZNF638 EXOC1 ADAT3 CHMP3 ARF4 CPNE7 ARPC2 LAMTOR3 FNBP4 WTAP CXXC1 WASHC4 OST4 ZNF658 PRKRIP1 COX7C ZBTB17 URB2 NBPF3 CCNC PIK3R4 ZNG1C ACTR1B
TGS1 YJU2B MIOS MRPS26 CYC1 NUDCD3 BOLA2 ACD DLG1 CAMLG PDCL HS6ST1 KIF2C MST1 CADM4 MRPS27 GTF2H3 NDUFS5 ABCB10 H2AC12 CDK6 ARGFX NPB ZFP69B PDCD5
RNASEH2B SYT1 FOXL2 TFRC PSMD8 SKP1 PC TAF6L GMNN SLC4A5 YTHDC1 H3C13 ZW10 PPP1CB NPIPB6 TRIM49C VPS26A RPL17-C18orf32 TADA1 DCTN4 DHX9 GOLGA6L1 DHFR TMED8 H2AC8
RPS21 GOLGA6L6 EIF4G1 SRD5A3 DPY30 NPAT TSEN34 COG7 ENO1 RBM42 IDH3A OR1J1 DIDO1 SDC1 ZCCHC9 COG6 DPY19L2 H2AC4 UBE2C ANAPC1 MRPL14 MED10 SRCAP NOP53 ILK
CENPT SMARCA5 DBF4 DPM2 ZNF763 TWNK CNN2 MYO1H SRPRB CIP2A NOPCHAP1 CAND1 NBPF11 UTP25 INO80 ZSCAN20 CPAP RINT1 SULT1E1 TAF5L BUD13 XRCC1 PDCD7 POLE3 GOLGA6L10
MED24 LRRC37B RIF1 CFDP1 BRAP RTF1 BRK1 SPTLC1 POGZ IPPK MRPL20 UBE2S SEPHS2 DIMT1 GOSR2 RPS5 ALG8 DDA1 MED29 GTF2H2 DHODH SEC62 TBCE RIC1 ERBB3
FGF10 PDPK1 EMC6 CCDC137 MRPL54 ADRM1 KLHL11 RNF40 XRCC4 COX17 INTS2 DCTN1 RRP9 PSD4 TPP2 LENG1 ZNF253 KRTAP10-9 MRPS12 ORC3 MANF ARRB1 MED20 IFI35 SUPT4H1
VARS2 DNLZ CHGA RTEL1 OR8D1 CYS1 UPF3A MRPS5 ERAL1 TIMM29 DDX19A DAP3 SLC31A1 INTS14 CERS2 LTB4R2 CFD TUBB3 COG1 ZFP90 RPRD1B MICOS10 ZNF317 MSRB1 RFK
UBXN4 HNRNPR ELMO2 EEF1E1 PALB2 EXOSC9 RELA TRPM7 HSD17B4 CSH2 TFDP1 OR2T29 SNRNP48 CEP152 ZNF335 PPIA SSBP3 UFL1 KRT8 RNF103 CENPX DPM3 MRPL41 SSBP1 FTSJ3
NMT1 UFSP2 MRPL28 PEX19 NBAS SRPRA MRPL15 COQ4 CTU1 DNAJB12 STRN OR3A3 USP17L12 MTRNR2L1 CAP1 ARID3A PEX13 UTP6 ZNF407 PABPN1L PEX2 E2F3 COIL GABPB1 RPL30
SREBF1 RANBP2 H2BC3 ACTB DPPA3 TIMM22 RAD1 CTPS1 PARD3 POLR3D EGLN1 HEATR3 MYADM WAPL PSAT1 TMEM127 B4GALT3 TRIP13 DPH2 ATP6V1H WNK1 PIK3CA TSEN2 BUB1 BLTP2
ZNF442 KRTAP4-7 SUGT1 JMJD6 ANAPC10 OLFML3 POLR1G SKA1 STRAP UBE2G2 NBPF6 FRG2C PDK2 AATF PRAMEF5 ZNF100 PPA2 THOC6 ATXN7L3 EIF2S2 SPRING1 ALYREF YPEL5 DDX18 SRSF10
CARM1 IFT70A RPL7L1 EIF3J SET COMMD3 MOG PGBD2 MRPL36 MRPL3 COG8 NAGLU SMC5 MRPL46 UQCRFS1 GAR1 ZNF593 LLPH COX5A XRN1 SETD1B POTEI ARL4D PRDX2 WASHC2C
DNMT1 RNF123 CEACAM6 MRPS9 WBP1 CHTF18 SDHC EDC4 TRNP1 PKN2 TUBA3D RAB18 TUSC3 ELOC GTF3C3 PRAMEF17 GOLGA8N MCM10 PTGES3L-AARSD1 ATP5ME TFAM KATNB1 PARN TUBD1 BTF3
CDC26 DET1 H3-5 MRPS25 MEX3A FAM120A2P ZDHHC11 SEPHS1 P3H4 AAAS PAK2 RCOR1 CCT7 H2AC13 CCDC9 SPRR2G HNRNPCL1 OR8A1 E4F1 BECN1 DDN OR7A17 UBQLN4 ANKRD40 SUMO2
MTRNR2L8 ZNF14 GPAT2 ZNF254 SFR1 UNC45A OR51E1 OR1J4 MYCBP TADA3 HNRNPA0 PALM2AKAP2 CTC1 RSRC2 PFDN5 PLEKHG3 MGAT1 SLC7A8 SLC1A5 MRPL13 PPAN-P2RY11 OR2T33 ZNHIT6 DEF8 ATP5MC1
AOC2 SARNP ZNF695 SUCO SLC25A10 MRPS30 TBP PIGO TUBGCP6 COMMD8 MRPL2 USP10 PRR22 EXOC2 DPPA5 COA7 UMPS CDC50A CAD DDX52 NEMF ERCC4 OR2M3 VPS72 SINHCAF
STON1-GTF2A1L TMEM167A SYT5 OR7A10 GSTT2B EBI3 PPME1 EXOC5 ATP10B EGLN2 RBM18 COX15 GNPNAT1 CUL7 NFRKB RPIA H2AC6 RPS19BP1 CIMIP2A BPTF ARID4B GOLGA8R OR2T5 RABL2A MAP2K7

Cells: JHOC-5 (Ovary Adenocarcinoma Cell Line)
Setup: Timecourse, 21 Days
Phenotype: cell proliferation
